# CPC018 A549 6H-triamcinolone-10.0

Organism: Homo sapiens
Source: Enrichr library LINCS L1000 Chem Pert
Set type: genes differentially expressed after treatment with a drug or compound
Resource: https://clue.io/

Up-regulated or higher (79):
- ABCD3 (ATP binding cassette subfamily D member 3)
- ADA (adenosine deaminase)
- ADAP1 (ArfGAP with dual PH domains 1)
- ADH5 (alcohol dehydrogenase 5 (class III), chi polypeptide)
- AHCYL2 (adenosylhomocysteinase like 2)
- ANP32A (acidic nuclear phosphoprotein 32 family member A)
- APOBEC3A (apolipoprotein B mRNA editing enzyme catalytic subunit 3A)
- APOBEC3B (apolipoprotein B mRNA editing enzyme catalytic subunit 3B)
- ARFIP1 (ARF interacting protein 1)
- ARID5B (AT-rich interaction domain 5B)
- ARL4A (ARF like GTPase 4A)
- ASB4 (ankyrin repeat and SOCS box containing 4)
- ATG9A (autophagy related 9A)
- ATP6V0A1 (ATPase H+ transporting V0 subunit a1)
- ATP6V0E1 (ATPase H+ transporting V0 subunit e1)
- AURKA (aurora kinase A)
- BCL6 (BCL6 transcription repressor)
- BMAL1 (basic helix-loop-helix ARNT like 1)
- BTBD2 (BTB domain containing 2)
- BUB1 (BUB1 mitotic checkpoint serine/threonine kinase)
- C11orf71 (chromosome 11 open reading frame 71)
- CCDC144A (coiled-coil domain containing 144A)
- CCDC59 (coiled-coil domain containing 59)
- CCKBR (cholecystokinin B receptor)
- CCNB2 (cyclin B2)
- CEP104 (centrosomal protein 104)
- CTSE (cathepsin E)
- CYP1A2 (cytochrome P450 family 1 subfamily A member 2)
- DDX31 (DEAD-box helicase 31)
- DKFZP434A062 (uncharacterized LOC26102)
- DTL (denticleless E3 ubiquitin protein ligase adapter)
- DYNLL1 (dynein light chain LC8-type 1)
- ENC1 (ectodermal-neural cortex 1)
- GHRHR (growth hormone releasing hormone receptor)
- GLUL (glutamate-ammonia ligase)
- GPER1 (G protein-coupled estrogen receptor 1)
- GRIK1 (glutamate ionotropic receptor kainate type subunit 1)
- HNRNPH2 (heterogeneous nuclear ribonucleoprotein H2)
- HS3ST3A1 (heparan sulfate-glucosamine 3-sulfotransferase 3A1)
- HUNK (hormonally up-regulated Neu-associated kinase)
- HUS1 (HUS1 checkpoint clamp component)
- IDH3G (isocitrate dehydrogenase (NAD(+)) 3 non-catalytic subunit gamma)
- IER3IP1 (immediate early response 3 interacting protein 1)
- IFT81 (intraflagellar transport 81)
- INF2 (inverted formin 2)
- INSL6 (insulin like 6)
- IQGAP1 (IQ motif containing GTPase activating protein 1)
- ITGB5 (integrin subunit beta 5)
- KIRREL1 (kirre like nephrin family adhesion molecule 1)
- LAP3 (leucine aminopeptidase 3)
- LGI1 (leucine rich glioma inactivated 1)
- LILRB3 (leukocyte immunoglobulin like receptor B3)
- LPCAT4 (lysophosphatidylcholine acyltransferase 4)
- MAP2K2 (mitogen-activated protein kinase kinase 2)
- MAP7D1 (MAP7 domain containing 1)
- MFNG (MFNG O-fucosylpeptide 3-beta-N-acetylglucosaminyltransferase)
- MPP3 (MAGUK p55 scaffold protein 3)
- MTMR7 (myotubularin related protein 7)
- NBR1 (NBR1 autophagy cargo receptor)
- NCR3 (natural cytotoxicity triggering receptor 3)
- NOS2 (nitric oxide synthase 2)
- NPRL3 (NPR3 like, GATOR1 complex subunit)
- PAGR1 (PAXIP1 associated glutamate rich protein 1)
- PCLAF (PCNA clamp associated factor)
- PLS1 (plastin 1)
- POU3F2 (POU class 3 homeobox 2)
- PPP3CB (protein phosphatase 3 catalytic subunit beta)
- PRCP (prolylcarboxypeptidase)
- SLC5A6 (solute carrier family 5 member 6)
- SMYD3 (SET and MYND domain containing 3)
- ST8SIA3 (ST8 alpha-N-acetyl-neuraminide alpha-2,8-sialyltransferase 3)
- TAF4 (TATA-box binding protein associated factor 4)
- TALDO1 (transaldolase 1)
- TANC2 (tetratricopeptide repeat, ankyrin repeat and coiled-coil containing 2)
- TCF12 (transcription factor 12)
- TIPARP (TCDD inducible poly(ADP-ribose) polymerase)
- TRIM13 (tripartite motif containing 13)
- UBR7 (ubiquitin protein ligase E3 component n-recognin 7)
- ZNF451 (zinc finger protein 451)

Down-regulated or lower (54):
AGO1, AGPAT3, AGPAT4, AKAP13, AKT1, ALB, ALX3, AP3S2, AQP1, AQP8, ATN1, ATP2B2, C1RL, C6orf62, CARMIL1, CDHR1, CDKN2D, CNOT4, COX7A2, CREM, CROCC, CYP3A43, DCAF8, EGFR, EHD3,
FDFT1, FUBP1, GAPDH, GDPD5, IPO13, KRT31, LCOR, NMT1, NUP62, OR7C1, PLP1, PLS3, PLSCR2, PLSCR4, PLXDC1, PLXNB1, PTBP2, PTK2B, RAC2, RIMS2, RNASEH2A, SH3BP5, SLC29A1, SLC30A10, SLC38A6,
SMG7-AS1, SPPL2B, SYK, XBP1
